Gene set: CPC009 HT29 6H-BRD-K81814927-10.0
Species: Homo sapiens
Database: Enrichr library LINCS L1000 Chem Pert
Set type: genes differentially expressed after treatment with a drug or compound
Resource: https://clue.io/

Up-regulated or higher (73):
- PLXNB2 (plexin B2)
- FGFR3 (fibroblast growth factor receptor 3)
- PRR16 (proline rich 16)
- ADARB1 (adenosine deaminase RNA specific B1)
- DTX2 (deltex E3 ubiquitin ligase 2)
- WSB1 (WD repeat and SOCS box containing 1)
- KDELR2 (KDEL endoplasmic reticulum protein retention receptor 2)
- APAF1 (apoptotic peptidase activating factor 1)
- HAVCR1 (hepatitis A virus cellular receptor 1)
- TJAP1 (tight junction associated protein 1)
- CNPPD1 (cyclin Pas1/PHO80 domain containing 1)
- TCF12 (transcription factor 12)
- CYP1A2 (cytochrome P450 family 1 subfamily A member 2)
- NPHP4 (nephrocystin 4)
- XRCC4 (X-ray repair cross complementing 4)
- COX7C (cytochrome c oxidase subunit 7C)
- MDN1 (midasin AAA ATPase 1)
- TAPBPL (TAP binding protein like)
- CDC42EP4 (CDC42 effector protein 4)
- ZBTB24 (zinc finger and BTB domain containing 24)
- DECR2 (2,4-dienoyl-CoA reductase 2)
- TAFAZZIN (tafazzin, phospholipid-lysophospholipid transacylase)
- CDKL3 (cyclin dependent kinase like 3)
- MLN (motilin)
- LHCGR (luteinizing hormone/choriogonadotropin receptor)
- HUS1 (HUS1 checkpoint clamp component)
- KRT5 (keratin 5)
- COMMD8 (COMM domain containing 8)
- ATP1B1 (ATPase Na+/K+ transporting subunit beta 1)
- KAT8 (lysine acetyltransferase 8)
- EHBP1 (EH domain binding protein 1)
- HUNK (hormonally up-regulated Neu-associated kinase)
- ATXN2L (ataxin 2 like)
- PRDM2 (PR/SET domain 2)
- DNMT1 (DNA methyltransferase 1)
- PTCD1 (pentatricopeptide repeat domain 1)
- COL4A3 (collagen type IV alpha 3 chain)
- GRK6 (G protein-coupled receptor kinase 6)
- ABCC5 (ATP binding cassette subfamily C member 5)
- ITGA4 (integrin subunit alpha 4)
- MYCBP2 (MYC binding protein 2)
- ASMTL (acetylserotonin O-methyltransferase like)
- MPZL1 (myelin protein zero like 1)
- SFRP1 (secreted frizzled related protein 1)
- WASHC3 (WASH complex subunit 3)
- CAPN9 (calpain 9)
- CD44 (CD44 molecule (IN blood group))
- PRPF18 (pre-mRNA processing factor 18)
- MLEC (malectin)
- BCAR3 (BCAR3 adaptor protein, NSP family member)
- CXCR5 (C-X-C motif chemokine receptor 5)
- CARMIL1 (capping protein regulator and myosin 1 linker 1)
- IL13RA1 (interleukin 13 receptor subunit alpha 1)
- AP2B1 (adaptor related protein complex 2 subunit beta 1)
- ITGA2B (integrin subunit alpha 2b)
- CPD (carboxypeptidase D)
- CPA2 (carboxypeptidase A2)
- RBKS (ribokinase)
- CCND2 (cyclin D2)
- DKFZP434A062 (uncharacterized LOC26102)
- ARHGDIA (Rho GDP dissociation inhibitor alpha)
- FOXM1 (forkhead box M1)
- TMEM70 (transmembrane protein 70)
- KCNQ2 (potassium voltage-gated channel subfamily Q member 2)
- EPOR (erythropoietin receptor)
- OPRPN (opiorphin prepropeptide)
- NRXN2 (neurexin 2)
- FSD1 (fibronectin type III and SPRY domain containing 1)
- DTNA (dystrobrevin alpha)
- NOP14-AS1 (NOP14 antisense RNA 1)
- ASS1 (argininosuccinate synthase 1)
- GINS3 (GINS complex subunit 3)
- TRPM3 (transient receptor potential cation channel subfamily M member 3)

Down-regulated or lower (93):
- PHKB (phosphorylase kinase regulatory subunit beta)
- ZSWIM1 (zinc finger SWIM-type containing 1)
- ANK2 (ankyrin 2)
- CD6 (CD6 molecule)
- COPS7A (COP9 signalosome subunit 7A)
- ICAM1 (intercellular adhesion molecule 1)
- ICAM3 (intercellular adhesion molecule 3)
- MMP1 (matrix metallopeptidase 1)
- AMDHD2 (amidohydrolase domain containing 2)
- CTRL (chymotrypsin like)
- LIPA (lipase A, lysosomal acid type)
- COL8A1 (collagen type VIII alpha 1 chain)
- FAM53B (family with sequence similarity 53 member B)
- ARHGAP25 (Rho GTPase activating protein 25)
- FOXG1 (forkhead box G1)
- NTRK2 (neurotrophic receptor tyrosine kinase 2)
- ARHGAP35 (Rho GTPase activating protein 35)
- BAD (BCL2 associated agonist of cell death)
- IGFBP1 (insulin like growth factor binding protein 1)
- SMNDC1 (survival motor neuron domain containing 1)
- ZNF83 (zinc finger protein 83)
- GNAS (GNAS complex locus)
- ASMT (acetylserotonin O-methyltransferase)
- ZNF821 (zinc finger protein 821)
- ZNF862 (zinc finger protein 862)
- HCG4B (HLA complex group 4B)
- MYDGF (myeloid derived growth factor)
- RPN1 (ribophorin I)
- CD3G (CD3 gamma subunit of T-cell receptor complex)
- DECR1 (2,4-dienoyl-CoA reductase 1)
- EED (embryonic ectoderm development)
- IGFBP2 (insulin like growth factor binding protein 2)
- HROB (homologous recombination factor with OB-fold)
- NPBWR2 (neuropeptides B and W receptor 2)
- AICDA (activation induced cytidine deaminase)
- NMT1 (N-myristoyltransferase 1)
- NOS3 (nitric oxide synthase 3)
- REX1BD (required for excision 1-B domain containing)
- CNOT4 (CCR4-NOT transcription complex subunit 4)
- ZSCAN18 (zinc finger and SCAN domain containing 18)
- AURKA (aurora kinase A)
- ARL2BP (ARF like GTPase 2 binding protein)
- CREBBP (CREB binding lysine acetyltransferase)
- CREBZF (CREB/ATF bZIP transcription factor)
- CALM1 (calmodulin 1)
- ARPC2 (actin related protein 2/3 complex subunit 2)
- ST3GAL6 (ST3 beta-galactoside alpha-2,3-sialyltransferase 6)
- RARB (retinoic acid receptor beta)
- CDKN1C (cyclin dependent kinase inhibitor 1C)
- GHITM (growth hormone inducible transmembrane protein)
- GJB1 (gap junction protein beta 1)
- NR2F6 (nuclear receptor subfamily 2 group F member 6)
- CCHCR1 (coiled-coil alpha-helical rod protein 1)
- DEPDC5 (DEP domain containing 5, GATOR1 subcomplex subunit)
- PTK2B (protein tyrosine kinase 2 beta)
- CREB3L1 (cAMP responsive element binding protein 3 like 1)
- ATXN7L1 (ataxin 7 like 1)
- TMEM230 (transmembrane protein 230)
- ZSCAN5A (zinc finger and SCAN domain containing 5A)
- BLOC1S1 (biogenesis of lysosomal organelles complex 1 subunit 1)
- PNLIPRP2 (pancreatic lipase related protein 2 (gene/pseudogene))
- ZSCAN2 (zinc finger and SCAN domain containing 2)
- MNAT1 (MNAT1 component of CDK activating kinase)
- DYRK1B (dual specificity tyrosine phosphorylation regulated kinase 1B)
- PMS2P3 (PMS1 homolog 2, mismatch repair system component pseudogene 3)
- HLTF (helicase like transcription factor)
- PMPCA (peptidase, mitochondrial processing subunit alpha)
- PUM2 (pumilio RNA binding family member 2)
- CYLD (CYLD lysine 63 deubiquitinase)
- CACNB1 (calcium voltage-gated channel auxiliary subunit beta 1)
- PRKAR1B (protein kinase cAMP-dependent type I regulatory subunit beta)
- CASP3 (caspase 3)
- KHDC4 (KH domain containing 4, pre-mRNA splicing factor)
- ALX3 (ALX homeobox 3)
- KLHL21 (kelch like family member 21)
- BFAR (bifunctional apoptosis regulator)
- CCN2 (cellular communication network factor 2)
- COL6A1 (collagen type VI alpha 1 chain)
- ZNF586 (zinc finger protein 586)
- ATG9A (autophagy related 9A)
- ITGB3 (integrin subunit beta 3)
- DR1 (down-regulator of transcription 1)
- CRB1 (crumbs cell polarity complex component 1)
- ATP6V1C1 (ATPase H+ transporting V1 subunit C1)
- PMP22 (peripheral myelin protein 22)
- CLDN7 (claudin 7)
- B3GALT1 (beta-1,3-galactosyltransferase 1)
- COPS3 (COP9 signalosome subunit 3)
- ELAC1 (elaC ribonuclease Z 1)
- JMJD6 (jumonji domain containing 6, arginine demethylase and lysine hydroxylase)
- CASP10 (caspase 10)
- DHRS2 (dehydrogenase/reductase 2)
- ASGR2 (asialoglycoprotein receptor 2)
